Genes Down-Regulated In Chat-expressing Interneurons Of zQ175DN Vs WT PMID32681824
Homo sapiens, Enrichr library HDSigDB Human 2021

Study: PMID:32681824
Set type: gene signatures collected for Huntington's disease research
Resource: https://www.hdinhd.org/

Genes (682):
GAPVD1, BIRC6, GLS, CUL2, RFX7, EXOC6B, PTP4A3, LY6H, PDLIM5, TAX1BP1, SRCIN1, HPS4, LENG8, RRAGC, SDK1, ARF1, USP22, BTRC, ABHD18, STXBP6, MAFG, REV3L, TMEM191C, DCAF17, ELMOD1,
GNG2, SLITRK5, ZFAND6, NTAN1, VPS41, SYNDIG1, AMY1C, PKN2, LRRFIP1, RIC8B, HECW2, PRKAA2, PTPN5, KLHL4, ANKRD13C, RAD23B, THOC1, HAGHL, FXYD4, AHI1, PCNX2, MOB4, COX5A, ABCA5, GNL3L,
PNISR, NAGK, HINT3, CREBBP, FNIP2, HDGFL3, LDLRAD4, RBM28, FAM222B, WASHC4, RSRC1, CSNK1G3, JKAMP, LCORL, KHDRBS1, PCSK1N, RABEP1, WNK1, TMA7, TFG, NDUFAF5, NPC1, CSNK1D, STRN3, HECW1,
RAC3, PDHB, DDHD1, NDRG4, LYSMD2, TIMM23, SIRT7, FOXO1, ZNF23, SEC61A2, HNRNPR, USP32, MAPRE1, OAZ2, SELENOK, ANXA7, PRPF40B, AMY1A, FBXO34, CAMK2D, KCND3, TCP11L1, CPE, VPS54, CRIPT,
FNTA, ATP6V0B, CTCF, MAGI3, RIMBP2, UQCRC2, CTNND2, KHDRBS3, POGZ, GRIN2B, FAM117B, LRRC3B, TNPO1, HTR2C, CREB1, PICALM, CA11, PSMD11, PTPRZ1, SFMBT1, SCN3B, TBC1D32, ADCY1, PHIP, SPECC1L,
FIGN, FXR2, TMEM234, CHRM2, WIPI2, CLIP1, ZCCHC12, LAMTOR4, NBEAL1, BPNT1, SLC25A26, RPN1, TARDBP, USP6, SMS, SRSF5, LRTM1, GAP43, CSTF3, CEBPG, TIMM22, GABBR2, APBA1, PIP5K1B, TBCK,
ATP2A2, HP1BP3, DDX17, GABRB2, ASCC3, GOLGA4, FAM13B, NIPA1, ZNF207, STK3, NDST4, HDAC5, MTCL3, AMY2A, SLC25A27, BRINP3, SIKE1, TTC4, FCHO1, DDHD2, CCDC149, DISP2, RBM5, SESTD1, UBE2K,
STYX, METTL23, ABHD14B, EIF3CL, RFNG, SUPT20H, UVRAG, CCDC90B, SLC8A1, HSF2, CAB39, UXS1, UBR2, RBM4, CRIM1, TOM1, TRPM7, ABCB9, EP300, SH3GLB1, ADPRS, GTF2I, SLC35B1, LAMP2, PPIG,
NECAB2, TMEM191B, RPS6KB1, ELAVL2, AFF2, RAP1GDS1, GLT8D1, TMSB4X, PEG3, AKAP13, INSR, KCNB2, FAR2, CDH10, RAB5B, VTA1, XRCC4, FHL1, TIA1, ATP6V1B2, SCAF4, RUSC2, LPGAT1, NCAPD3, TRANK1,
ANKHD1, TLE4, ZNF592, MITF, EIF2S2, HSPA9, MAML2, TRA2A, SMARCA4, CTTNBP2, MFSD6, ZNF771, TIMM23B, CHL1, TASP1, ATP2B1, GPCPD1, DOK5, TRIM33, AMY2B, CFTR, SMC5, RGS11, SEC23A, CNOT4,
PIP4K2A, ARID5B, PSME4, SLC41A2, GRINA, LRPPRC, SIK2, ADAM17, HTT, ARHGAP32, MAP3K13, AGPS, ZEB1, KRIT1, ZRANB2, TTLL5, FCHO2, MLLT10, ANAPC5, FYCO1, ATP9B, GSK3B, FBXL5, TNRC6A, KAZN,
AKAP8L, GPM6A, PCYT2, FAM20B, PHF8, YPEL2, CDC40, EDC3, RPRD1B, CWC27, MINPP1, NCAM1, LSAMP, TEX264, ZFHX4, NFKB1, KDM3B, NUP98, RPL11, PTBP2, IL17D, ABI2, TMEFF1, TUBD1, MIB2,
LIMS1, SYNJ1, CDON, GPR45, CACNA2D1, NBEA, DCP1B, LRRC45, SLC25A40, NMT2, ZC3H12C, ERC1, UBAP2L, MSANTD3-TMEFF1, ZNF800, PENK, PAK5, ETNK1, ATG16L1, RGS17, MAN1A2, MAT2A, VIPAS39, DNM2, SGPL1,
SPCS3, PDZD8, ORC4, TTC19, ASXL1, SPRED1, NDST2, RAPH1, NDFIP1, ZNF239, SUPT3H, ZCCHC18, CCDC136, PRUNE2, PHTF1, CEP350, RNF169, MTMR3, CANX, TOP1, NPAS3, TPP1, TCAF1, PSD3, SNRNP70,
PLPPR5, TAF4B, RIT2, PARM1, MRPL38, ANKRD13D, TRAPPC3, NSMAF, RASA1, RB1, TAOK1, FARS2, DYNC1LI1, RGS7BP, WASF3, MORN2, ASXL3, GPM6B, TBC1D9, SRSF1, RNF157, SCAI, DDI2, SVOP, PAQR9,
RIC1, SARNP, GRID1, ANKEF1, SNRPB, MCTS1, NR6A1, ERC2, RGMB, NEMF, CYRIB, GUF1, BDP1, TRMU, LYRM9, STX5, PLXNA2, PLPP1, DUSP15, MTA3, CNOT10, SMIM13, PCDH17, ALCAM, MDM4,
WIPF2, DAG1, MPC1, EEF2K, ANKRD17, ZEB2, KCTD18, SPRED2, ATG5, TMTC1, SNX32, VPS39, HSPA8, OSBPL6, RNF216, PLPPR4, NTNG2, TMEM179, RRAGB, RPS6KA2, NCKAP1, FAM76B, TTR, TMA7B, ARPP21,
NASP, PCSK1, ATAD2B, PCF11, KANSL2, EPS15, KCNA4, CD47, PPP1R9A, PPP1R2, ANO4, RUFY2, CHGA, BICD1, NUB1, PIANP, FHIT, GLP2R, HNRNPDL, REEP5, DRC8, CST3, ELOVL5, HSPA14, ARID1A,
PPP1R2B, MECR, PTPN9, CNTN5, DIMT1, GABPB2, RSRP1, PDCD2L, IMPACT, PID1, PDE3B, PDE3A, TIMM9, KTN1, B3GALT1, UHRF2, INAFM1, CNTN1, CACNA1B, EIF3C, MID1, GALNT7, CLOCK, BRD1, ROCK1,
NFX1, ZSWIM5, ESCO1, DRD2, CHD1, COG3, ARHGAP5, PDE1B, LUZP1, THSD7B, PTPRO, ACAT1, ALG5, CLASP1, NEK1, BOD1L1, SEC14L1, CHD4, NCOR1, NAA20, HERC4, TPTEP2-CSNK1E, SEC24B, UBE2W, GRB10,
STMN3, EPHA7, SLC6A6, ENTPD6, HOMER1, TTC21B, CLK2, ANKS3, AP3S1, DIAPH1, SLF2, FBXO8, YIPF5, TSHZ2, DDX25, RRM2B, GMEB1, UTP14C, LRP12, PPP1R2P1, PCED1B, FBXW11, DCHS2, PPP1R14B, TBC1D5,
TMEM117, PODXL2, NRBP2, IFRD1, DPP3, SMG1, KRAS, TSPAN7, XRN2, GPR137C, PDIA3, SLX4IP, PSTK, SAP130, PPP1R14C, MED13, RAB24, RAB3C, VAMP2, RYBP, AP3M1, SPAG9, MAP2, CHD3, CCDC82,
AMBRA1, ZC2HC1A, NR2C2, NME7, SNAPC4, DYNC1I1, FLRT2, SLC24A5, AMMECR1, ING3, AVL9, AMY1B, TEF, JAKMIP2, RNF111, NUFIP2, SRSF11, RBM26, HDAC3, PRKAR2B, THOC2, ATF2, KAT6B, PSMA1, NAA15,
ANKHD1-EIF4EBP3, SLC7A6, POLB, MYO5A, NRIP1, KIF13B, SIK3, SNAP25, GATAD2B, GPR88, GCLM, ARGLU1, BPTF, UTP14A, EEF1A1, LUC7L3, CDS2, SEC63, ELOVL6, ATP6V0D1, CD46, CPEB4, PTN, HIP1, CELF1,
LIN28B, FSD1, TM9SF4, SPHKAP, ATG2A, ELAVL4, MTTP, TRPM3, EEF1A1P5, NLK, METAP1D, SNX5, CTTNBP2NL, RASA3, HIPK2, STAU2, SSBP2, CUL5, ZBTB11, CCNC, NUBPL, COX8A, EFL1, QKI, CXADR,
YME1L1, DDX50, PRP4K, GDNF, RBM4B, GIGYF1, ZCCHC8, MBNL1, PTCHD4, MCRIP1, LDHB, SHANK2, KDM7A, CNTN4, LEMD3, FUBP1, KLHDC2, TMEM50A, GFPT1, MSMO1, ENAH, MAP4K3, TMEFF2, PGBD5, SLC7A14,
CTNNA1, KRCC1, WDR17, CCNT2, DNER, PGAP1, GFM2, SLC25A1, RFX3, NAP1L5, GLS2, ATL1, DMXL2, PIK3CA, COA8, PSAP, SLC22A23, UBL3, TRPC3, SLC2A13, KIZ, CSNK1E, IPO8, CHPT1, DLST,
MEGF8, OSBPL9, TM6SF1, TTC3, AUH, FNIP1, LANCL1
